Set: CLINDAMYCIN-PO4
Species: Homo sapiens
Database: Enrichr library LINCS L1000 Chem Pert Consensus Sigs
Set type: genes differentially expressed after treatment with a drug or compound
Resource: https://maayanlab.cloud/sigcom-lincs/#/Download

Up-regulated or higher (246):
ABCG1 ABL1 ACO2 ADH5 AEBP1 AGT AGTR1 AKAP8L AKR1C3 AMIGO2 ANG ANOS1 APOC2 AQP3 ARHGEF3 ASPH ATP2A3 ATP8B1 BEX4 BHLHE41 BSG C1R C3 CADM1 CALD1
CCN2 CCND2 CD14 CD200 CD48 CDK2AP1 CDKN2A CEACAM1 CES3 CFB CHMP6 CIAPIN1 COL15A1 COL4A2 COQ8A CORO1C CRK CRNKL1 CRYAB CSRP2 CST1 CST3 CX3CR1 CXCL10 CXCL11
CXCL5 DACT1 DCUN1D4 DLD DNM1L DSP EIF1AY EIF2AK2 ENDOG ENTPD3 ENTPD6 EPHX1 ETV1 FERMT2 FGB FGF13 FHL1 FIS1 FOXG1 FST FXYD3 GABRA5 GABRB3 GAS6 GATM
GJA1 GNB5 GNPTAB GOLT1B GPM6B GREM1 GRIA1 GRIA2 HBEGF HERC6 HK1 HMGCS1 HMGCS2 HTRA1 ID3 IFI27 IFI44L IFIT1 IKZF1 IL11 IL17RA INHBA IPO13 ISG15 KANK1
KDM5B KDM5D KIAA0319L KRT14 KRT17 KRT23 KRT5 KRT7 LAMP2 LAMP5 LAPTM4B LEFTY1 LIMCH1 LMCD1 LRRC1 LTF MAGEA12 MAGEA3 MAGEA6 MANSC1 MAOB MAP7 MAST4 MLLT3 MPST
MRPS2 MRPS28 MS4A6A MTRR MTSS1 MUC5B MX1 NAP1L3 NCALD NDUFA8 NDUFS7 NEDD9 NID2 NNMT NNT NPR3 NR1H2 NR4A1 NRCAM NREP NTRK2 OPHN1 ORAI3 P2RX4 PBX3
PCDHGA3 PCYOX1 PDGFC PDZRN3 PERP PFDN4 PHKA1 PHKG2 PIP4K2C PLAAT1 PLEKHA5 PLK2 PLXNA2 PPFIA1 PPP2R5E PRDX2 PSAP PSIP1 PTPRN2 PYCARD RAB33A RALA RBP4 RBPMS RELN
RHOB RHOBTB3 RMDN1 RNASE6 RNF128 RPS4Y1 RRBP1 RSAD2 RSL1D1 S100A7 S100P SALL1 SCAND1 SCD SCD5 SCG3 SCGB1D2 SCGB2A1 SCGB2A2 SCO2 SDC1 SEL1L3 SERPINA6 SERPINE1 SERPINE2
SFRP4 SLC29A1 SLC39A14 SLPI SMARCA2 SOD2 SORBS2 SORT1 SOWAHC SPDEF SPINK1 SPOCK1 SSX1 STAT1 STC1 STK38L STXBP2 SYBU TBP TCF7L1 TCIM TCTN2 TESK1 TFPI2 TGFBI
THBS1 THY1 TM9SF3 TMBIM4 TMEM47 TNFSF10 TRIM68 TYMP VCAN VEGFA VEGFC VLDLR VOPP1 WDR6 WSB1 YTHDF1 ZFP36L2 ZKSCAN1 ZNF253 ZNF426 ZNF652

Down-regulated or lower (247):
ABHD6, ADAM28, ADAMDEC1, ADIRF, AGAP1, AHNAK, AHNAK2, ALDH1A3, ALDOB, ANKRD49, ANO10, ANPEP, APOA1, ARHGAP29, ARHGAP32, ASPN, ATF3, ATP11B, ATP2B4, ATP6V1A, ATP6V1B2, ATP6V1D, AUTS2, BBOX1, BEX1,
BEX3, BRD2, C2CD2, CANT1, CARMIL1, CASP7, CCL5, CCN3, CCNB2, CCNE2, CD19, CD52, CD81, CD9, CDCA4, CDR2L, CEP57, CFDP1, CHI3L1, CHIC2, CHORDC1, CITED2, CLCA1, CLDN4, COL9A3,
COX8A, CRABP2, CRISPLD2, CTBS, CXCL13, CXCL3, CXCR4, CYB561, CYCS, CYFIP1, CYP1B1, CYP4F2, DEFA4, DEFA5, DEFB1, DIP2C, DMXL1, DNAJA3, DPYD, DUSP6, DYNC2H1, DYRK3, ECM1, EFNB2, EIF5,
ELF3, EMP1, EMX2, EPB41L3, EPN2, EREG, ERH, ERO1A, ETNK1, FABP4, FAM3C, FBN2, FCGRT, FCHO1, FGFR3, FMO4, FOXO1, FUT8, GLO1, GPNMB, GPR137B, GSN, HBB, HEATR1, HOPX,
HOXA1, HOXB2, HOXB6, HOXB7, HOXC6, HSD11B1, IGFBP2, IL1RN, IL6ST, INPP4B, KIAA0753, KLK6, KRT13, KYAT3, LGALS3, LHFPL6, LMO4, LOXL2, LPL, LPP, LSM1, LTA4H, LY6D, LY6E, LYVE1,
MALL, MARCKSL1, MEOX2, MGAM, MGP, MLF1, MLLT11, MME, MMP1, MMP10, MMP12, MMP19, MMP2, MMP9, MOXD1, MRE11, MS4A1, MSRA, MTUS1, MYBPC1, MYL5, MYLK, MYRF, NBPF10, NCAPG,
NCK1, NEFH, NES, NFAT5, NGFR, NMI, NR2F1, NR2F6, NUTF2, NXF3, OAT, OXTR, PACSIN3, PBLD, PCK1, PDHX, PDLIM2, PIGP, PIKFYVE, PLAC8, PLAT, PLAU, PLBD1, PLCG2, PMAIP1,
PNKP, POLR2G, POLR2I, PRAME, PRDX6, PRKCA, PRKCB, PRMT1, PRPF4, PRPH, PSD3, PSMB8, PTGER3, PVALB, PXDN, RAB13, RAB40B, RBM47, RER1, RETREG1, REXO2, RGL1, S100A10, S100A12, S100B,
SASH1, SATB1, SC5D, SCML1, SCP2, SERPINB9, SH3GLB1, SI, SKAP2, SLC25A36, SLC31A2, SLC35E2B, SLC35F2, SLC3A1, SLCO3A1, SLIT2, SMAD1, SORBS3, SPAG16, SPG21, SPRY2, STARD13, STAT5B, STEAP1, STK39,
SUPV3L1, TARP, TCFL5, TCL1A, TCL1B, TGFBR3, TIAM1, TM7SF2, TMEM126B, TMEM135, TMPRSS4, TPD52L1, TUBB2A, TUBB2B, U2AF1, UFM1, VPREB3, WDR45B, WSB2, ZDHHC11, ZFP36L1, ZNF185
